Gene set: CSTB_KO_GDS5090_200_mouse_Cerebellar granule cells
Species: Mus musculus (genes given as human orthologs)
Database: Harmonizome dataset GEO Signatures of Differentially Expressed Genes for Gene Perturbations
Study: GDS5090
Link: http://www.ncbi.nlm.nih.gov/geo/query/acc.cgi?acc=GDS5090
Set type: gene perturbation
Association: gene-gene associations by differential expression of gene A following perturbation of gene B
Measurement: gene expression by microarray

Increased expression (317):
ABHD3, ADAT2, ADGRE1, ADGRG1, ADORA1, AGT, AIF1, AKAP8L, ANKH, ANXA3, AP1G2, AP1S1, APLNR, AQP4, ARHGAP45, ARR3, ATP2C2, ATP6V0E2, B2M, BAMBI, BBOX1, BIK, BLNK, BRAP, BRD9,
BTBD10, C1QA, C1QB, C1QC, C3, C3AR1, C6, CARM1, CASZ1, CCDC180, CCDC6, CCL2, CCL22, CCL3L3, CD14, CD300C, CD34, CD44, CD48, CD53, CD68, CD74, CD9, CDHR1, CDK8,
CDKN1A, CEBPD, CH25H, CHI3L1, CLEC7A, CLU, CMTM3, CMTM6, CNMD, COL11A1, COPB2, CPA5, CPXM1, CPXM2, CRCP, CRHR1, CRTC3, CRYBG3, CRYM, CSF1R, CST7, CTSC, CTSD, CTSE, CTSF,
CTSH, CTSS, CTSZ, CX3CR1, CXCL13, CXCL14, CXCL16, CYBA, CYBB, CYP2B6, CYP4F12, CYP7B1, DACT1, DCT, DCTN5, DEF8, DHX38, DIO2, DOK1, DUSP28, EDNRB, EFR3B, EHD4, EIF2AK4, EIF3D,
EIF3J, EMCN, EMP2, ENDOU, ENTPD6, EPM2A, F13A1, FABP7, FAM151B, FCER1G, FCGR2A, FEZ2, FKBP2, FSCN1, FXYD6, FYB1, GBP4, GBP6, GFAP, GIMAP1, GLRA2, GPR17, GPR19, GPR34, GRK5,
GRM5, GRN, GSK3B, GUSB, HACD4, HEXB, HLA-DQA1, HMBOX1, HPGD, HSPA13, HYKK, IBA57, IFI44, IFIH1, IFIT1B, IFITM3, IGFBP4, IGSF23, IGSF3, IL20RB, INSIG2, IRF8, IRF9, IRGM, IRX2,
ISL1, ITGA6, ITGAX, ITGB8, KALRN, KBTBD11, KCNE5, KCNK2, KCNQ5, LAPTM5, LCN2, LDOC1, LEO1, LFNG, LGALS3, LGALS3BP, LGALS8, LGALS9B, LIMS2, LIPK, LNX2, LPL, LPXN, LRP1B, LRRC24,
LRRC8A, LXN, LY6H, LY86, LYPD5, LYSMD1, LYZ, MAMDC2, MAOB, MAPK9, MARCO, MATN4, MCM3, MFGE8, MKI67, MLC1, MMP14, MN1, MON1A, MPEG1, MPPED2, MS4A13, MS4A7, MS4A8, MTSS2,
MYL11, NAA25, NBR1, NDUFAF4, NGRN, NID2, NINJ2, NIPBL, NKAPL, NOS1, NPL, NRK, NSG2, NUCKS1, NUP98, OCEL1, OIP5, OLFML3, OLIG2, OPRL1, OSMR, OXA1L, PACRG, PARP12, PCDH8,
PCDHB3, PDLIM4, PDPN, PER3, PEX26, PGAM1, PITPNM3, PLCE1, PLD4, PLEK, PLEKHG3, PLIN2, PM20D1, PPP1R3C, PPP6R3, PRDM5, PRKD1, PROS1, PSMC5, PSMC6, PTPRC, PTPRO, PXDN, RAB30, RAI2,
RAP2B, RASGRF1, RBM15B, RDH5, REEP6, RIDA, RLBP1, RNASE4, RNF146, RRAGC, RTP4, S100A1, S1PR3, SAMHD1, SASH3, SAT1, SCYL2, SERINC4, SHOC2, SHOX2, SIGLEC8, SLAMF9, SLC11A1, SLC15A3, SLC17A7,
SLC19A3, SLC25A34, SLC2A5, SLC43A3, SLX4, SNU13, SOX2, SPP1, ST6GAL2, STK32C, STT3A, STX1A, SUCLG2, SUPT16H, SVEP1, SYCE2, SYNPR, TAF8, TCF12, TDRD5, TIMP1, TLR2, TM2D3, TMEM14A, TMEM176B,
TMOD3, TP53INP1, TRIL, TSPAN6, TST, TUT7, TYROBP, UBE2K, USP18, VIM, VPS39, WBP1, WDR41, XIRP1, ZFP36, ZNF513, ZNHIT3

Decreased expression (161):
AGBL4, ASL, IKBKB, GEMIN5, CIB4, RNF167, ETNPPL, POLG2, NPAS1, NEURL1, MAPK12, NEFH, PIRT, OTOP2, NRSN2, CHRM4, MLLT10, MAB21L2, INSRR, SPMIP10, CSTB, JUN, CACNA1G, SYT4, GBGT1,
RFXAP, SCNN1G, KAZALD1, KDM6A, ISCA1, IPO13, KIF2C, ESCO1, GABARAP, APOA4, CCL1, HFE, USP26, DRP2, RAB37, LRBA, MYOCD, MECOM, GUCY2D, TTR, NXF1, GLRA1, OSR1, PRP4K, IYD,
PDZRN3, DGKD, ZNF503, HACL1, KLHDC10, OXTR, HIPK1, SPRY3, CCDC138, RYR3, HDAC6, KLHL33, DAZ2, ZSCAN2, GET4, EIF3B, NONO, ARHGEF40, ACHE, CALCR, MSRB1, ZDHHC21, MOBP, ELK1, DAG1,
MOGS, SEH1L, IP6K2, NFE2L1, FOLR1, KCNJ11, BNIP1, NAA50, GFPT2, FCF1, FAM135A, CLIC6, TRIQK, SERPIND1, MAL, CCDC73, DUSP1, CHST2, NPY, MAP2K4, GTF3C2, CCT3, HERPUD1, DNAJC8, NDFIP1,
SNX17, COPS4, PAPOLB, ATP1A4, GFI1, RBMX2, PSMB9, KCNJ13, DOHH, LGR4, AMY2A, VGF, ARSI, YRDC, CD2, TBC1D31, APPL1, AURKAIP1, TXNL4A, TENT4A, SLC47A1, FMR1, ZBTB35, TENT5C, TF,
CYP27A1, S1PR5, LGI2, EIF1AX, OTX2, YEATS2, KL, VPS54, RNF43, RBP4, SDE2, ZNF787, LIPT1, ATXN7L3, IMPACT, GZMH, CCDC87, ITGB3BP, RASA3, RET, LURAP1L, TYW2, SPATA2L, ALDH1A3, ITGAE,
CLPX, ROMO1, SQSTM1, ALKBH5, PAPPA, LZIC, CNKSR3, LRTM1, KCTD3, NPB, ALDH1A2
